# Increased/decreased drug resistance in HAP-1, 2-Thenoyltrifluoroacetone (TTFA) 15 µM

Organism: Homo sapiens
Source: BioGRID ORCS
Library: CRISPRn (Hundley, 2021) (CRISPRn, knockout, Cas9)
Format: Pool, positive and negative selection
Genes scored: 697
Analysis: Log2 Fold Change (L2FC)
Hit criterion: Score.1 (Log2FC) <= -0.3 AND Score.2 (p-Value) <= 0.01 OR Score.1 (Log2FC) >= 0.3 AND Score.2 (p-Value) <= 0.01
Study: Hundley FV (2021), PMID 33539788

The authors screened for human ubiquitin pathway genes, including 629 E3 ubiquitin ligases and 56 deubiquitinating enzymes (DUBs), whose knockout led to increased resistance to the specified drug (positive log2fc) or increased sensitivity to the drug (negative log2fc).|Biological process: Mitochondria/Respiration

Hits (45):
- FBXW7 (F-box and WD repeat domain containing 7): Log2FC -0.676
- COP1 (COP1 E3 ubiquitin ligase): Log2FC -0.621
- CUL5 (cullin 5): Log2FC -0.551
- KEAP1 (kelch like ECH associated protein 1): Log2FC -0.53
- CNOT4 (CCR4-NOT transcription complex subunit 4): Log2FC -0.513
- MEX3A (mex-3 RNA binding family member A): Log2FC -0.427
- RNF7 (ring finger protein 7): Log2FC -0.427
- MARCHF5 (membrane associated ring-CH-type finger 5): Log2FC -0.377
- WSB2 (WD repeat and SOCS box containing 2): Log2FC -0.372
- STUB1 (STIP1 homology and U-box containing protein 1): Log2FC -0.345
- VPS8 (VPS8 subunit of CORVET complex): Log2FC -0.342
- NOSIP (nitric oxide synthase interacting protein): Log2FC -0.328
- RNF19B (ring finger protein 19B): Log2FC -0.321
- CBL (Cbl proto-oncogene): Log2FC -0.309
- DCAF4 (DDB1 and CUL4 associated factor 4): Log2FC 0.307
- RNF6 (ring finger protein 6): Log2FC 0.31
- SHKBP1 (SH3KBP1 binding protein 1): Log2FC 0.323
- ZBTB1 (zinc finger and BTB domain containing 1): Log2FC 0.339
- FBXO46 (F-box protein 46): Log2FC 0.394
- UBE4B (ubiquitination factor E4B): Log2FC 0.425
- DCAF1 (DDB1 and CUL4 associated factor 1): Log2FC 0.431
- ZBTB25 (zinc finger and BTB domain containing 25): Log2FC 0.432
- ZBTB7A (zinc finger and BTB domain containing 7A): Log2FC 0.448
- DCAF5 (DDB1 and CUL4 associated factor 5): Log2FC 0.458
- KLHL28 (kelch like family member 28): Log2FC 0.475
- PELI2 (pellino E3 ubiquitin protein ligase family member 2): Log2FC 0.476
- FBXO33 (F-box protein 33): Log2FC 0.482
- CCNB1IP1 (cyclin B1 interacting protein 1): Log2FC 0.488
- CUL2 (cullin 2): Log2FC 0.497
- UBE4A (ubiquitination factor E4A): Log2FC 0.504
- G2E3 (G2/M-phase specific E3 ubiquitin protein ligase): Log2FC 0.517
- RNF31 (ring finger protein 31): Log2FC 0.52
- AREL1 (apoptosis resistant E3 ubiquitin protein ligase 1): Log2FC 0.533
- TRIM28 (tripartite motif containing 28): Log2FC 0.542
- USP7 (ubiquitin specific peptidase 7): Log2FC 0.548
- RNF20 (ring finger protein 20): Log2FC 0.553
- CGRRF1 (cell growth regulator with ring finger domain 1): Log2FC 0.578
- DCAF11 (DDB1 and CUL4 associated factor 11): Log2FC 0.601
- FBXO34 (F-box protein 34): Log2FC 0.67
- CBLL1 (Cbl proto-oncogene like 1): Log2FC 0.676
- TRIM9 (tripartite motif containing 9): Log2FC 0.706
- ELOA (elongin A): Log2FC 0.71
- SOCS4 (suppressor of cytokine signaling 4): Log2FC 0.857
- SKP2 (S-phase kinase associated protein 2): Log2FC 0.924
- FBXO11 (F-box protein 11): Log2FC 1.32

Cells: HAP-1 (Chronic Myelogenous Leukemia Cell Line)
Setup: Drug Exposure, 8 Days, 2-Thenoyltrifluoroacetone (TTFA) 15 µM
Phenotype: response to chemicals
